Organism: Homo sapiens
Source: Enrichr library LINCS L1000 Chem Pert
Set type: genes differentially expressed after treatment with a drug or compound
Resource: https://clue.io/

Up-regulated or higher (54):
- RAB11B (RAB11B, member RAS oncogene family)
- CACNA1I (calcium voltage-gated channel subunit alpha1 I)
- BSPRY (B-box and SPRY domain containing)
- ANKRD12 (ankyrin repeat domain 12)
- AGFG2 (ArfGAP with FG repeats 2)
- ANXA2P1 (annexin A2 pseudogene 1)
- PHKB (phosphorylase kinase regulatory subunit beta)
- ASRGL1 (asparaginase and isoaspartyl peptidase 1)
- CD81 (CD81 molecule)
- PGAM1 (phosphoglycerate mutase 1)
- EZH1 (enhancer of zeste 1 polycomb repressive complex 2 subunit)
- NRP2 (neuropilin 2)
- BIRC5 (baculoviral IAP repeat containing 5)
- ITGB4 (integrin subunit beta 4)
- CLN3 (CLN3 lysosomal/endosomal transmembrane protein, battenin)
- KRT12 (keratin 12)
- KDM6A (lysine demethylase 6A)
- GAPDH (glyceraldehyde-3-phosphate dehydrogenase)
- CHD1L (chromodomain helicase DNA binding protein 1 like)
- LYRM1 (LYR motif containing 1)
- CACNG4 (calcium voltage-gated channel auxiliary subunit gamma 4)
- HSPH1 (heat shock protein family H (Hsp110) member 1)
- CCDC25 (coiled-coil domain containing 25)
- SLC27A3 (solute carrier family 27 member 3)
- AMT (aminomethyltransferase)
- HADHA (hydroxyacyl-CoA dehydrogenase trifunctional multienzyme complex subunit alpha)
- AMDHD2 (amidohydrolase domain containing 2)
- BBX (BBX high mobility group box domain containing)
- EP300 (EP300 lysine acetyltransferase)
- AMZ2 (archaelysin family metallopeptidase 2)
- FOXC2 (forkhead box C2)
- CRELD2 (CRELD disulfide isomerase 2)
- ATP2B2 (ATPase plasma membrane Ca2+ transporting 2)
- MELK (maternal embryonic leucine zipper kinase)
- CENPC (centromere protein C)
- CCL19 (C-C motif chemokine ligand 19)
- CACNA1H (calcium voltage-gated channel subunit alpha1 H)
- PTK2B (protein tyrosine kinase 2 beta)
- IGFBP1 (insulin like growth factor binding protein 1)
- PHGDH (phosphoglycerate dehydrogenase)
- IGHM (immunoglobulin heavy constant mu)
- HSP90B1 (heat shock protein 90 beta family member 1)
- BTG3 (BTG anti-proliferation factor 3)
- EHD1 (EH domain containing 1)
- NTS (neurotensin)
- NREP (neuronal regeneration related protein)
- AP2S1 (adaptor related protein complex 2 subunit sigma 1)
- FNBP1 (formin binding protein 1)
- COPS7A (COP9 signalosome subunit 7A)
- DCUN1D4 (defective in cullin neddylation 1 domain containing 4)
- FKSG49 (hepatocellular carcinoma-associated antigen HCA25b)
- ZNF586 (zinc finger protein 586)
- DICER1 (dicer 1, ribonuclease III)
- NCKAP1 (NCK associated protein 1)

Down-regulated or lower (82):
COL11A1 CLEC7A ADRA1A ZNF783 TRIO IL12A AKAP1 HLA-DOA IL16 MICALL1 ZNHIT6 PCM1 GLRX ITCH ATP6V1D CD84 EFHD1 ANK2 HTR5A PRPF18 LBR KIF1B EIF5A PRG4 PSMG1
ABCF2 AURKA RNF24 ZWINT CAP2 POP4 ATP6V0A2 DTX2 PKP1 PPP2R5D TPI1 BAZ2A C2CD2 ARID4A GATA3 NALF2 SKIC2 PRDM16 ZNF862 AKTIP LRP3 CD47 NCAPD2 FERMT2 CAPN3
PCNX1 TANC2 NRIP3 GFPT1 SASH3 MACF1 GUF1 ZNF79 ZNHIT2 COLGALT2 IFT81 CTAG2 FOXM1 LINC01565 TAX1BP3 CTTN ARHGAP33 ZNF148 ESYT1 MEST CNOT4 ANAPC5 NR3C1 FGA ZNF821
ATP6V1F ETAA1 FUBP1 SMAD3 ATP2B1 CWH43 TGFB2

Gene set: CPC001 HCC515 6H-z-leu3-vs-10.0
